Experiment: CLOCK KD HUMAN GSE50588 CREEDSID GENE 2782 UP
Species: Homo sapiens
Database: ChEA3 benchmark signatures
Content: genes that go up after a single transcription factor is knocked out, knocked down or overexpressed (GEO study)

Genes (287):
CD83, NCKAP1, ZC3H4, LINC01018, RIC8B, VAMP5, CNPY3, STK10, RPL13, MILIP, GLYCTK, AGRN, SUPT6H, PI4K2B, NCOR2, RPL13P5, RPL11, RGS2, EEF2K, HLA-DOA, IRX6, PTS, GGCT, FLNA, ZBTB11,
PNKD, GPR65, RNF138, CPOX, CBLL1, TSR3, DPM3, MYO9A, GGH, AKNA, FNIP2, MRI1, IRF2, TRRAP, LY6E, F2R, LRRC20, USF2, CHD9, PITPNA, ZNF197, GALE, RPL30, GIMAP8, SMAD3,
EGR1, ANKRD37, IGF2R, MAPK12, SELENOW, SLC25A15, FOXO4, TSC22D4, PRMT6, SLC35B2, TNC, FGF18, CNOT8, ABRAXAS1, DNAJA4, CYLD, ARHGAP21, PPP6R1, ALK, DNTTIP1, ELK4, HNRNPA0, BATF3, RAI1, GTF2H1,
CXCL8, IFIT3, MBTPS1, WNT5B, COG7, SACS, SEMA3E, PIP5K1C, KBTBD8, FCGR2B, ARHGEF18, SREBF2, TRAF1, GATAD2B, FBXO8, MGRN1, ANKRD52, FOSL1, PIGX, ERCC1, POLE4, ZNF674, CLIP2, BLZF1, CD69,
WDR46, XRCC2, UQCR10, FAM234A, PTMS, ADNP, PSD4, BLOC1S4, NUTF2, FRMD4A, CCT4, SCIMP, GPATCH4, RUMY1, USP37, AGAP1, RAB23, ZCWPW1, DUSP1, EXOC3, XIST, WRAP53, PNPLA6, ZFYVE16, SEC16A,
DDX60, BCL11A, VPREB3, SPRY2, PON2, OSBPL3, PLCG1, MEA1, EP400, TGM2, NFX1, ITPK1, AGGF1, PABPN1, POLR2E, TAF12, CXCL10, TP63, PEG10, SERPINH1, G6PD, PHF12, LAG3, NAPA, SLC39A7,
P2RY11, PRKCSH, TPP1, FOS, IDO2, NAA60, ATPAF1, IL4I1, DCTN1, XRCC3, CDC7, TRIM47, SH3PXD2A, SHQ1, POLR3A, PLA1A, PAXIP1, SIK3, MUC6, OAS3, ZMYM3, IPO13, DGCR8, HARS1, SLAMF6,
ERCC6L, SLC36A1, NTHL1, PMPCA, MED24, RNASEH2B, SH3BGRL3, YDJC, SUSD5, LSM2, RUBCN, TMEM200A, MVB12A, IL7R, ASCC3, PHKB, PLD3, CRLS1, DMXL1, TMEM131, URM1, APOBEC3B, CKAP2, ITIH5, TRAPPC2L,
EFR3A, UBE2E2, WDR81, TRAK2, ILF3, TAFA4, ZFP1, TTC38, LGALS3BP, SSTR2, NR4A2, MX2, INTS1, SRSF11, BMF, FCMR, PHTF1, CLCN7, TNFSF13B, DDHD1, NOTCH1, NOB1, MYH9, DNAJC14, KPNA1,
OASL, SRRM2, ZNF304, KLF2, DYNLT1, MRPL11, LAMP3, SMCO4, FRMD8, CDCA7, RPL28, CEBPD, XPO1, CRYM, FAM204A, RHBDL2, EXOSC6, SLC25A45, CCR6, APAF1, BIRC6, CREBBP, CEP72, NQO1, S100A9,
RAB37, WDR89, SLFN13, HCFC1, PHF21A, FXR2, MIR877, BTBD6, BCOR, TSEN15, POLR2A, FCER2, KAT6A, PLA2G4C, MRPS2, NTAN1, ASXL2, MXD4, POLE2, CCDC71, GTF2H5, DNMT1, NCF4, CXCL9, BHLHE22,
RERE, EGR3, LEP, CORO1B, ACOT7, CPTP, WFDC2, ARHGAP9, BCO1, CYB561A3, ASNS, MTTP
